Gene list: LJP005 BT20 24H-CGP-60474-0.04
Species: Homo sapiens
Database: Enrichr library LINCS L1000 Chem Pert
Set type: genes differentially expressed after treatment with a drug or compound
Resource: https://clue.io/

Up-regulated or higher (31):
- ANKRD10 (ankyrin repeat domain 10)
- BEX3 (brain expressed X-linked 3)
- TMEM158 (transmembrane protein 158)
- ABHD4 (abhydrolase domain containing 4, N-acyl phospholipase B)
- GCA (grancalcin)
- EIF1AY (eukaryotic translation initiation factor 1A Y-linked)
- DDX3Y (DEAD-box helicase 3 Y-linked)
- F13A1 (coagulation factor XIII A chain)
- RPS4Y1 (ribosomal protein S4 Y-linked 1)
- TRAPPC6A (trafficking protein particle complex subunit 6A)
- SLC47A1 (solute carrier family 47 member 1)
- CLU (clusterin)
- ADGRG2 (adhesion G protein-coupled receptor G2)
- DPH2 (diphthamide biosynthesis 2)
- AKAP8L (A-kinase anchoring protein 8 like)
- PSPH (phosphoserine phosphatase)
- HEBP1 (heme binding protein 1)
- NELL2 (neural EGFL like 2)
- SFN (stratifin)
- CCN2 (cellular communication network factor 2)
- EMX2 (empty spiracles homeobox 2)
- DACH1 (dachshund family transcription factor 1)
- BASP1 (brain abundant membrane attached signal protein 1)
- FOSL1 (FOS like 1, AP-1 transcription factor subunit)
- CCL5 (C-C motif chemokine ligand 5)
- P4HTM (prolyl 4-hydroxylase, transmembrane)
- HSPA1A (heat shock protein family A (Hsp70) member 1A)
- KDM5D (lysine demethylase 5D)
- FZD7 (frizzled class receptor 7)
- SPINK1 (serine peptidase inhibitor Kazal type 1)
- VIM (vimentin)

Down-regulated or lower (41):
ADI1, APOA1, APOA2, ATF5, ATP2B4, CDC42, CITED2, DBI, DCN, DLK1, DMD, FCGBP, FN1, GNAS, GPNMB, HEBP2, HLF, HMG20B, IARS2, IGSF3, IL6ST, LGALS1, MAPK13, MEIS2, MTUS1,
NLRP2, NRP1, OAT, PIP, PLAAT4, PROM1, PSD3, SLC25A46, SPP1, ST3GAL6, ST6GAL1, STMN1, TF, TM4SF1, TRIB3, XIST
